Ligase Huwe1 Commitment High-Throughput GSE85723 2
Mus musculus, Enrichr library RNAseq Automatic GEO Signatures Mouse

Study: GSE85723
Set type: genes differentially expressed between conditions of a GEO RNA-seq study

Up-regulated or higher (250):
Lonrf1, GM21750, Zc3h6, Coro2a, Adam10, Catsperd, Tef, Snx31, Abca1, Hoxd4, Osbpl8, Fnbp1l, Dixdc1, Zfp965, Phaf1, Myo6, Gm6305, Zfp53, Or10x4, Eef2k, Brd1, Aspa, Iffo1, Zmat3, Lypd6b,
Siglecf, Nfe2, Nrbp2, Tjp1, Adgre5, A1cf, Hmga1b, Cramp1, Anxa9, Sox12, Gm42669, Rap1gap2, Gm10780, Ulk1, Napsa, Nrg4, Lrrn3, Bspry, Jak3, Ptgr3, Gm15654, Ankrd11, Mycn, Stat5b, Klhl5,
Cnot6l, Crisp1, AC132444.6, Psme2b, Rnps1-ps, Trim30b, Dstyk, Tbx6, Gm15195, Tax1bp1, Zfp973, Larp1b, Gm11942, Gm43498, Rps2-ps6, Ypel5, Gmeb2, Adat2, Ifi211, Upf1, Baz2a, Ces5a, Slc4a7, Gm42927, Itpr2,
Sipa1l1, Gramd1a, Ermard, Dynlt4, Calr3, Nfic, Zfp839, Insl6, Atp6v0c-ps2, Gsn, Slc34a1, Smim3, Ncam2, Cela1, Gm11914, Gm13337, Atp23, Tle3, Kcnip3, GM17555, Cpa3, Trim30c, Tox, Selenbp2, Gm7901,
Cpsf2, Emilin2, Spn, Cbl, Patl2, Trp53inp1, Gm6969, Tmem181b-ps, Cnbd2, Tacstd2, Gm9726, Mnt, Gm6311, Tnfsf13, Atp6v1g2, Rec8, Ms4a6c, Zfp292, Prss33, Gigyf1, Rell1, Gm20696, Cpt1c, Trpm2, Gm10145,
Mtf2, Ttc7b, Gm13456, Deptor, Cfap74, Gm5869, Tent5a, Slamf1, Cerkl, Gm12901, S100a10, H2af-ps2, Clec2f, Gm6756, Gpatch3, Gstm2, BC028528, Stxbp5, Gm10705, Ypel2, Csnk1e, Ark2n, Ca3, Atp10a, Trpv3,
Brd3, Pcsk6, Inpp4b, Clec11a, Arhgef18, Arhgap30, Gm6483, Tdg-ps, Nfia, Jchain, Rai1, RP24-78F23.1, Dynlt1c, Plxdc2, Il6, Lhcgr, Tnfaip8l2, Eda2r, Or10x1, Ms4a4b, Gm7125, Dmwd, Fetub, Foxn3, Fzd6,
1500011B03Rik, Crtc3, Nectin4, Pde4a, Gab2, Socs2, Gm2a, Gm10182, Trim30d, Rps2-ps10, Tex15, Rpl3, H2-Ob, Or51a42, Apobr, Cdkn2c, Stap1, Synpo2, Dglucy, Cep97, Prss41, Ubc, Or6p1, Gm9522, Gm10036,
Tdrp, Apobec3, Cirbp, Akr1c12, Dact1, Ppp6r1, Erdr1x, Luzp1, Filip1, Gm7694, Gm21092, Calml4, Zfp462, Sycp1, Fbxl20, Glipr1, Slco2a1, 6820431F20Rik, Sdc2, Cdkn1a, Spo11, Cxcl16, Acap1, Spata46, 2610005L07Rik,
Lmntd2, Gclm, Dsp, Dach1, Atxn1, Gm614, Gm14305, Cd68, GM21897, Gm21769, Gvin4, Fut8, Meiob, Ifi204, Dennd3, Atp2a3, H2ac14-ps, Slc22a3, Klhl42, Zfp868, Tubb3, B3gnt5, Mylip, Sun2, Fam219b

Down-regulated or lower (250):
2900026A02Rik, 6330549D23Rik, Abcg4, Acd, Acp5, Adam8, Add2, AI854703, Ak8, Akr1c14, Aktip, Anpep, Arhgap29, Arl3, Arrdc4, Atm, Atp11a, Atp1b2, Bag2, BC035044, Bex4, Bgn, Camk1d, Cavin2, Ccdc40,
Ccdc60, Ccl5, Ccr3, Cd300lb, Cd5l, Cd86, Ces2g, Ch25h, Chad, Chit1, Clec12a, Cmklr2, Cnrip1, Coro2b, Cotl1, Ctsh, Ctss, Cygb, Dkkl1, Dmkn, Dpp4, Ebf4, Eif3s6-ps2, Elane, Enc1,
Entpd4, Entpd4b, Epb41l5, Ermap, F2rl2, Fcgr3, Fgd5, Fgfr3, Fhl1, Fkbp11, Fpr1, FUT10, Gaa, Galnt7, Gapt, Gata1, Gatm, Gbp10, Gbp8, Gbp9, Gemin4, Gfi1b, Gja1, Glce, Gm11735,
Gm11992, Gm16867, Gm21451, Gm6222, Gm7162, Gm7831, Gm9923, Gpr45, Gprasp1, Gprasp2, Grwd1, Gypa, H2ac18, H2bc4, Hba-a1, Hba-a2, Hbb-bs, Hdc, Herpud1, Hid1, Hmga1, Hmgn2, Hmox1, Hnf4a, Hsdl1,
Hsph1, Igdcc4, Igf1, Ighm, Ipo11, Ipo4, Irf8, Itga8, Itga9, Jam3, Kalrn, Kazald1, Kcnj5, Kif3a, Klf4, Klk8, Lamc1, Lancl3, Lap3, Ldb2, Lgmn, Lsp1, Ly6k, Ly86, Lzts1,
Maoa, Map1b, Mboat2, Mcoln3, Met, Mettl1, Mettl16, Mfap2, Mgam, Mgst1, Mmp2, Mmp8, Mmrn1, Mns1, Mpl, Mpo, Mst1r, Mtfp1, Mtfr2, Mthfd1, Myh15, Myo7a, Ncf4, Ndn, Nfam1,
Nln, Nr1h3, Nrep, Obscn, Ogfod1, P4ha1, Pafah1b3, Paqr5, Pde10a, Pdgfc, Pdzk1, Peg3, Pf4, Phb1, Phldb2, Plagl1, Ccn3, Pnck, Ppic, Ptk7, Pwp2, Tns1, Pzp2, Qtrt1, Qtrt2,
Rab36, Raet1e, Rap1b, Rgs10, Rhbg, Rhd, Rimbp3, Rnase4, RP23-313J14.7, Rpl3-ps1, Rps6ka6, Rras2, Rrp12, Runx1t1, Satb1, Sla, Spic, Serpine2, Serpinf1, Sfrp2, Sgsm1, Sh3d19, Sh3yl1, Shq1, Shtn1,
Slc14a1, Slc16a12, Slc25a21, Slc26a11, Slc30a4, Slc38a5, Slc39a11, Slc40a1, Slc4a10, Smad6, Snrpn, Sorl1, Spaca9, Specc1, Spg21, Sptb, Srsf12, St3gal5, St6galnac1, St6galnac2, Stx11, Syngr1, Sytl4, Tada2a, Tanc2,
Tex16, Tex35, Thbs1, Tiam2, Timp3, Tinagl1, Tma16, Tmem100, Tmem97, Tpbgl, Trim10, Tro, Trpc6, Tspan6, Tst, Tstd3, Txnl4a, Ubash3a, Ubxn11, Vsir, Zdhhc23, Zfp105, Zfp251, Zfp354c, Zfp454
